Organism: Homo sapiens
Source: Enrichr library Gene Perturbations from GEO
Set type: genes differentially expressed after knockdown, knockout, mutation or overexpression of the named gene
Resource: http://www.ncbi.nlm.nih.gov/geo/

Up-regulated or higher (295):
KLRC2 DPY19L1P1 BHLHE41 PPDPFL IGHV3-48 FMN1 FABP3 CYP4F29P CHN1 EOMES HTR2B ENPP6 LOC645195 GPR87 SYNPR EPHA6 PLD1 FTCD STK24-AS1 FANCD2OS IL13 LAD1 LOC389332 FN1 IL31
CCDC73 RASSF8-AS1 DOK7 BMP2 ADAMTS1 LOC100132790 IL5 NHLH1 PDGFB WNT8B ADAMTS19 IL17RB SNAP25 TNS1 ANKRD20A11P IL3 FLJ90680 STRC ERICH5 TCAF1 CPA5 SLC25A41 IRX1 OR4S1 CCBE1
RAB17 PTGS2 TSHZ3 LINC01587 CLHC1 WNT5B CDO1 FLJ38668 PLXNB3 LYPD5 ADAM20P1 DRC11 ADAMTS8 DSG4 IGKV2-24 CAMK2B SIX2 WFDC1 PCDHB11 USP9Y BTNL10P LRRN1 LOC100506675 FSIP2 TEX36-AS1
ZSCAN31 HHEX ANKS1B LINC01549 LOC100129935 VN1R1 LOC643797 GSTA5 EPHB6 NCR1 FLJ42393 NDN ACTL7B CD24 LINC00900 UNC5B-AS1 GSTA2 L1TD1 ACACB RFPL3 SPOCK1 TTTY23 HPGDS LARGE1 TEKT4
CLCN4 LOC100132005 MYRF-AS1 UTS2 GUCA1A THBS4 FAM167A TMEM59L FHIP1A ID1 ENPP3 CP EGFR-AS1 MYO5B F2RL2 STYK1 RTN1 CCT8L2 GJC1 SORCS3-AS1 TXLNGY LHFPL1 LOC100130078 SCIN ARNT2
LOC101927648 EYA2 INGX LINC00944 FCER2 PHLPP1 OK/SW-CL.36 ABHD12B PITX2 GUCY1B1 SCGB3A1 LINC00844 LRRC37A4P TMEM178B SACK1C IL1A DUXAP9 LAMB1 LRRC37A2 PLCG2 FAM90A1 KCNB1 CFTR TRIM58 KLRD1
ACP7 AQP5 CA7 LURAP1 TPPP KCNE2 ADD3-AS1 PAK3 IFNA6 CDH15 NEXN-AS1 FAM153B SGIP1 CCDC148 LOC100506634 WFDC2 EMX2 PURPL SYT4 FKBP1B LOC100128035 VWDE KIR2DL5A PXDC1 GNG12
IGKV1-5 FADS6 METTL21C LINC00589 MAGEB4 ZNF177 DES SEC14L4 GAP43 METTL27 KDM5D EHHADH SLC22A4 RHD FLJ37201 TPBG EPPIN-WFDC6 MYL9 ZNF502 CACNG6 MAGEC1 FNDC4 SLC10A1 SMPDL3A ALDH1L1-AS2
KLRC4 IGHV3-30 PPM1J EML1 LOC100129406 IGKV3-20 LGSN ARSI TLCD2 PPP1R2P1 GJB7 PTGDR2 ADAM32 SLC17A3 RTL5 PPARG SPDYE4 KRT7 DUOX1 MYO7B ENOX1 HESX1 LOC643659 MYL4 S100A1
ADGRG7 TACSTD2 WDR11-DT MET NUAK1 CILP2 EPHX4 MYO15A LAG3 LINC02899 CCKAR KASH5 IGFBP7 EDN3 POU2F3 RNF186 PSAPL1 HTR3D LOC728637 LOC728613 CDX2 EML2-AS1 DTHD1 PPP1R26 VWA1
SLC45A3 OSBPL1A SLC37A2 LOC100233156 GAPDHS PCDH18 LOC100291323 LRCOL1 NRCAM ZNF595 ITIH3 RUNDC3B DNTT CNDP1 CEACAM8 IL4 KCNK15 GALNT16 FAM194C PGLYRP2 PPBPP2 LINC00472 CLDN14 CRYBA1 TARP
HOXA-AS3 OSBPL6 ZNF667-AS1 LOC400756 TRPV5 TAS2R20 OR2B6 C19orf18 KLK8 ANKRD20A8P PAGE2B VENTX PPY2P OR7A17 CAPN11 HHAT DRAXIN CASR HAO2 GPRC5A

Down-regulated or lower (305):
ZNF683, MATK, SDC2, MYL11, CFAP161, TMEM202, NPTX2, FAM225A, SNAI1, ECRG4, GRIN3B, SLC35F1, P2RX6P, FOXN3-AS2, LOC100130916, DMC1, CPE, ADARB2, ZFP57, SAMD14, MIR663AHG, CIMIP2B, TMEM31, FCRL3, CD5L,
H19, PDGFRA, FBP1, DKK4, GGTA1P, XAGE-4, CNTN5, IFITM4P, ADRA1B, ZNF90, LOC101927827, LINC00313, DMRT2, MYO7A, RNASE6, P3H2, CLCA2, CDR1, SCG3, ADORA2B, LOC730102, CHRNA9, CFAP95, SVOPL, PASD1,
PMP22, SLC6A12, MCAT, OBP2A, PRSS36, IL27, IL40, DAZL, TNS3, SAMD10, LOC100131938, GLB1L3, LOC101928303, LINC00347, SPARC, CCL18, C16orf46, SPAM1, SLIRP-OT1, MAJIN, MAOB, C15orf32, HSPB7, ASCL3, CDCP1,
KSR2, KY, KLHL40, GSTM3, ZP3, C11orf97, RTL3, SEMA5A, MAPRE3, SULT2B1, XIRP1, ARSA, DRD5P2, MEGF11, PRDM13, ADAMTS10, ADORA1, MAB21L2, ADM, AS3MT, LOC100506557, UMODL1, LOC780529, SRPX, HPDL,
RASIP1, CFAP92, AFP, GJA4, ATP8A2, GARIN1B, MMD2, SLC19A4P, TAS2R3, MYH2, FOXA1, CSAG1, A4GALT, GSTM4, DKKL1, C12orf56, RBMY1E, OR7D2, NDRG2, TCF7L1, WNT2B, CX3CR1, VIT, LPO, TSPAN19,
PCAT4, LOC646903, OR8J1, FZD2, SPP2, LAIR2, LINC02914, RAB9B, FCGBP, IGHG4, KRTAP5-8, CTAG2, UGT3A2, VRTN, ATP12A, LINC00588, IL22, TCEAL9, KANSL1-AS1, KRT86, PCDHGB7, HSPA12B, LOC101927746, LINC00905, NUP210L,
MCF2L-AS1, CCDC200, CD83, TSKS, DIRC1, ZYG11A, LOC645752, EBF1, CD300LD, SOX11, CT45A1, PECAM1, PPP1R2C, ADAM21, SLC13A5, LOC100132661, OLIG2, NOS1AP, GPR158, LOC100506699, SHROOM3, ZNF239, KCNJ5-AS1, LOC728690, ZAR1,
AIF1, LINC00165, HTR2C, KCNS3, CDH1, PHOSPHO2-KLHL23, CATSPERD, MAGI1, EN1, SHE, LOC100509814, EHBP1L1, OBSCN-AS1, RDH8, SFTPA2, SERPINB10, PRSS2, MAPK8IP1, SLC18A2, CPZ, CLDN17, TMEM100, SLC17A1, GUCY2F, IFITM1,
S100A9, CRCT1, CLIC6, FAM170A, OIT3, KRT19P2, CRYBB1, B3GNT5, RDH12, TSPYL3, CCL25, CHD5, RXFP2, NOG, SLC30A10, MAGEB6, ECT2L, GRM3, TRPC7, CST5, CLIC2, NPR1, TMEM45B, PLPPR4, DEFA3,
GSC2, TULP1, SPACA5, VHRT, XCL1, TGFBI, CXCL10, CTAG1A, GDF10, RNF180, PRELID2, VN1R4, CAMSAP3, IFNB1, TCF7, MCOLN3, CALHM4, GLYATL1, KRT83, FLJ32742, ROR2, CD248, RPRM, APOD, GSTM2P1,
TECTB, DIP2C, XCL2, GPT, SLC23A1, RCN3, CD300LD-AS1, TSPAN15, LELP1, ZNF215, GNAI1, B3GAT1, PRSS16, PCDH8, OLAH, ZNF503-AS1, TP53TG5, LINC01600, PTPN13, CDH16, DPYSL4, ETDB, DIPK1C, SPOCK3, PRSS1,
EYS, EGR4, SIGLEC12, S100B, LOC730101, PPP1R1B, IFTAP, IFITM2, TESC, TMPRSS11A, TRIM36, SCG2, UBD, FREM3, NODAL, CFAP126, ARHGAP42, KL, C3orf52, NEBL, LINC00161, DNASE1L3, SPINK2, GSTM1, DGKG,
PRO0471, CYP11B2, PLAC8, ANKRD30BP3, AFDN-DT

Gene list: PTPRC C77G mut human GSE31209 sample 1056
Study: GSE31209
